CPC012 A375 6H-BRD-K10554164-10.0
Homo sapiens, Enrichr library LINCS L1000 Chem Pert

Set type: genes differentially expressed after treatment with a drug or compound
Resource: https://clue.io/

Up-regulated or higher (30):
- IL16 (interleukin 16)
- CAPRIN1 (cell cycle associated protein 1)
- LSM14A (LSM14A mRNA processing body assembly factor)
- CEP135 (centrosomal protein 135)
- IL27RA (interleukin 27 receptor subunit alpha)
- ERLIN1 (ER lipid raft associated 1)
- SYNGR3 (synaptogyrin 3)
- TAFAZZIN (tafazzin, phospholipid-lysophospholipid transacylase)
- PIGF (phosphatidylinositol glycan anchor biosynthesis class F)
- DTL (denticleless E3 ubiquitin protein ligase adapter)
- ADCY9 (adenylate cyclase 9)
- DDX31 (DEAD-box helicase 31)
- CEP97 (centrosomal protein 97)
- AFF1 (ALF transcription elongation factor 1)
- SLC7A6 (solute carrier family 7 member 6)
- LDB1 (LIM domain binding 1)
- ITSN1 (intersectin 1)
- DMAC2L (distal membrane arm assembly component 2 like)
- CMAS (cytidine monophosphate N-acetylneuraminic acid synthetase)
- CD40 (CD40 molecule)
- PTMA (prothymosin alpha)
- RNF34 (ring finger protein 34)
- NRP1 (neuropilin 1)
- ALDOB (aldolase, fructose-bisphosphate B)
- SMC1A (structural maintenance of chromosomes 1A)
- CDHR1 (cadherin related family member 1)
- PKP3 (plakophilin 3)
- PTK2B (protein tyrosine kinase 2 beta)
- KIF5C (kinesin family member 5C)
- TRAPPC3 (trafficking protein particle complex subunit 3)

Down-regulated or lower (41):
ACSBG1 ADH5 AKT1 ASS1 ATF7IP BBIP1 C2 CA14 CAPRIN2 CCDC92 CDKN2D CPSF7 CSTF1 CTNNA1 CYP1A1 DHRS12 DHRS2 EBP FERMT2 GAA GDPD5 GNRHR GPATCH8 GRIN1 HCN2
HEY2 HLA-DRA HRC KIAA0753 LCOR MELK PCM1 PLA2G15 RADX RPP38 TACC2 TLE1 TNFRSF4 ZMYM2 ZNF787 ZNHIT3
